BRD-K42499654_-666_HEPG2_6.0_h_10.0_um
Homo sapiens, Harmonizome dataset LINCS L1000 CMAP Signatures of Differentially Expressed Genes for Small Molecules

Set type: small molecule perturbation
Association: gene-small molecule associations by differential expression of gene following small molecule perturbation
Measurement: gene expression by L1000 assay

Increased expression (74):
- AKR1C2 (aldo-keto reductase family 1 member C2)
- THBD (thrombomodulin)
- SLC75A1 (solute carrier family 75 member 1)
- NQO1 (NAD(P)H quinone dehydrogenase 1)
- NMU (neuromedin U)
- EYA1 (EYA transcriptional coactivator and phosphatase 1)
- ALOX5AP (arachidonate 5-lipoxygenase activating protein)
- HMOX1 (heme oxygenase 1)
- APOC1 (apolipoprotein C1)
- ME1 (malic enzyme 1)
- SLC7A7 (solute carrier family 7 member 7)
- HBEGF (heparin binding EGF like growth factor)
- BCHE (butyrylcholinesterase)
- CLEC5A (C-type lectin domain containing 5A)
- IGKV4-1 (immunoglobulin kappa variable 4-1)
- HSPA1A (heat shock protein family A (Hsp70) member 1A)
- SERPINB3 (serpin family B member 3)
- G6PD (glucose-6-phosphate dehydrogenase)
- DCN (decorin)
- IMPA2 (inositol monophosphatase 2)
- TPSB2 (tryptase beta 2)
- FCGR2C (Fc gamma receptor IIc (gene/pseudogene))
- AKR1B10 (aldo-keto reductase family 1 member B10)
- SCN3A (sodium voltage-gated channel alpha subunit 3)
- ABHD4 (abhydrolase domain containing 4, N-acyl phospholipase B)
- FCGR2B (Fc gamma receptor IIb)
- LTA4H (leukotriene A4 hydrolase)
- HSPA6 (heat shock protein family A (Hsp70) member 6)
- EIF1 (eukaryotic translation initiation factor 1)
- SERPINB2 (serpin family B member 2)
- NSG1 (neuronal vesicle trafficking associated 1)
- HSPB8 (heat shock protein family B (small) member 8)
- RPL10 (ribosomal protein L10)
- ALDH3A2 (aldehyde dehydrogenase 3 family member A2)
- UCHL1 (ubiquitin C-terminal hydrolase L1)
- SERPINF1 (serpin family F member 1)
- FOSL1 (FOS like 1, AP-1 transcription factor subunit)
- CYBB (cytochrome b-245 beta chain)
- CA12 (carbonic anhydrase 12)
- TMEM45A (transmembrane protein 45A)
- GBP2 (guanylate binding protein 2)
- S100A8 (S100 calcium binding protein A8)
- SULF1 (sulfatase 1)
- 1060P11.3
- PGD (phosphogluconate dehydrogenase)
- ANPEP (alanyl aminopeptidase, membrane)
- EFEMP1 (EGF-like fibulin extracellular matrix protein 1)
- C5AR1 (complement C5a receptor 1)
- TNFAIP8 (TNF alpha induced protein 8)
- SPRR1B (small proline rich protein 1B)
- ADGRG2 (adhesion G protein-coupled receptor G2)
- LY96 (lymphocyte antigen 96)
- SFN (stratifin)
- HPGD (15-hydroxyprostaglandin dehydrogenase)
- ABCB6 (ATP binding cassette subfamily B member 6 (LAN blood group))
- PXMP2 (peroxisomal membrane protein 2)
- AKR1C1 (aldo-keto reductase family 1 member C1)
- SERPINB13 (serpin family B member 13)
- TPSAB1 (tryptase alpha/beta 1)
- FABP4 (fatty acid binding protein 4)
- SLC7A11 (solute carrier family 7 member 11)
- CSTA (cystatin A)
- GLUL (glutamate-ammonia ligase)
- TSKU (tsukushi, small leucine rich proteoglycan)
- BAG3 (BAG cochaperone 3)
- SLC1A4 (solute carrier family 1 member 4)
- PAN2 (poly(A) specific ribonuclease subunit PAN2)
- KRT6B (keratin 6B)
- TXNRD1 (thioredoxin reductase 1)
- SCNN1A (sodium channel epithelial 1 subunit alpha)
- GCLM (glutamate-cysteine ligase modifier subunit)
- WT1 (WT1 transcription factor)
- CALML3 (calmodulin like 3)
- KRT6A (keratin 6A)

Decreased expression (47):
ADD3 ADH5 AREG CALD1 CD44 CDKN1C CNDP2 COL4A5 CPS1 CXADR CXCL1 CXCL12 CXCL5 CYBA EIF2S3 EIF5A ELF1 ENPP2 EPCAM FABP1 IFITM1 IGL IL20RA LANCL1 LGALS1
LGR5 LXN LY75 MAN1A1 MAP7 MMD NR2F1 PPM1H PRDX2 PRKACB RABGAP1L RGS5 SELENOP TACC1 TCIM TF TFF1 TGFBR2 TPD52 TSPAN13 UBE2E3 ZBTB38
